Organism: Homo sapiens
Source: Harmonizome dataset Carcinogenome Chemical Perturbation Carcinogenicity Signatures
Set type: small molecule perturbation
Association: gene-small molecule perturbation associations by differential expression of gene following small molecule perturbation
Measurement: gene expression by L1000 assay

Increased expression (30):
- AGR2 (anterior gradient 2, protein disulphide isomerase family member)
- PPP2R5E (protein phosphatase 2 regulatory subunit B'epsilon)
- PTGS2 (prostaglandin-endoperoxide synthase 2)
- PLCB3 (phospholipase C beta 3)
- HLA-DMA (major histocompatibility complex, class II, DM alpha)
- SYNE2 (spectrin repeat containing nuclear envelope protein 2)
- ADGRE5 (adhesion G protein-coupled receptor E5)
- DDX42 (DEAD-box helicase 42)
- SLC37A4 (solute carrier family 37 member 4)
- PIP4K2B (phosphatidylinositol-5-phosphate 4-kinase type 2 beta)
- CASP2 (caspase 2)
- DEF6 (DEF6 guanine nucleotide exchange factor)
- PLA2G15 (phospholipase A2 group XV)
- STIMATE (STIM activating enhancer)
- ABCC5 (ATP binding cassette subfamily C member 5)
- PRKCQ (protein kinase C theta)
- PRKX (protein kinase cAMP-dependent X-linked catalytic subunit)
- LASP1 (LIM and SH3 protein 1)
- VAV3 (vav guanine nucleotide exchange factor 3)
- CCDC92 (coiled-coil domain containing 92)
- ANKRD40 (ankyrin repeat domain 40)
- GRB10 (growth factor receptor bound protein 10)
- SRC (SRC proto-oncogene, non-receptor tyrosine kinase)
- PPARG (peroxisome proliferator activated receptor gamma)
- WFS1 (wolframin ER transmembrane glycoprotein)
- USP20 (ubiquitin specific peptidase 20)
- STK10 (serine/threonine kinase 10)
- PPP1R13B (protein phosphatase 1 regulatory subunit 13B)
- DCTN5 (dynactin subunit 5)
- FCHO1 (FCH and mu domain containing endocytic adaptor 1)

Decreased expression (40):
DNAJA3, HSPA8, SGK1, RPS6KA1, CYCS, CD81, ACOT9, CHIC2, RPA3, UFM1, ITGAE, GOLT1B, STUB1, BAG3, MSMO1, CAB39, PUF60, CNDP2, WASHC5, CDC45, KRT14, OAT, S100A8, ADI1, C1QBP,
PMM2, GDF15, SLC5A6, TENT4A, TES, BASP1, SERHL2, TXNDC9, PARP2, TUBB6, C1QL1, AMOTL2, NDFIP1, CR2, EIF3D

Gene list: CRCGN017_MCF10A.WT.HP_24H:L05
bromoethane 33.6 um perturbation at 24 h in MCF10A.WT.HP (Carcinogenome)
